Set: CPC016 ASC 24H-ro 31-8220 mesylate-10.0
Species: Homo sapiens
Database: Enrichr library LINCS L1000 Chem Pert
Set type: genes differentially expressed after treatment with a drug or compound
Resource: https://clue.io/

Up-regulated or higher (87):
- AGER (advanced glycosylation end-product specific receptor)
- KCND3 (potassium voltage-gated channel subfamily D member 3)
- KCNJ12 (potassium inwardly rectifying channel subfamily J member 12)
- CCR1 (C-C motif chemokine receptor 1)
- LIG3 (DNA ligase 3)
- MSX1 (msh homeobox 1)
- DBP (D-box binding PAR bZIP transcription factor)
- WWC2 (WW and C2 domain containing 2)
- DSP (desmoplakin)
- SNX13 (sorting nexin 13)
- TLK1 (tousled like kinase 1)
- HUS1 (HUS1 checkpoint clamp component)
- COPS7B (COP9 signalosome subunit 7B)
- IREB2 (iron responsive element binding protein 2)
- HAX1 (HCLS1 associated protein X-1)
- VIPAS39 (VPS33B interacting protein, apical-basolateral polarity regulator, spe-39 homolog)
- ITGB4 (integrin subunit beta 4)
- PRKCI (protein kinase C iota)
- ZKSCAN4 (zinc finger with KRAB and SCAN domains 4)
- SULT1E1 (sulfotransferase family 1E member 1)
- QKI (QKI, KH domain containing RNA binding)
- RAB3GAP2 (RAB3 GTPase activating non-catalytic protein subunit 2)
- ASMTL (acetylserotonin O-methyltransferase like)
- PRNP (prion protein (Kanno blood group))
- NFYA (nuclear transcription factor Y subunit alpha)
- PPP6R1 (protein phosphatase 6 regulatory subunit 1)
- PTMA (prothymosin alpha)
- PPP2R5A (protein phosphatase 2 regulatory subunit B'alpha)
- TG (thyroglobulin)
- NRP1 (neuropilin 1)
- INE1 (inactivation escape 1)
- SERPINA6 (serpin family A member 6)
- TAF4 (TATA-box binding protein associated factor 4)
- PDE4DIP (phosphodiesterase 4D interacting protein)
- NPAS2 (neuronal PAS domain protein 2)
- FERMT2 (FERM domain containing kindlin 2)
- ITIH4 (inter-alpha-trypsin inhibitor heavy chain 4)
- ATXN2L (ataxin 2 like)
- KCNS1 (potassium voltage-gated channel modifier subfamily S member 1)
- PLCB3 (phospholipase C beta 3)
- TBXA2R (thromboxane A2 receptor)
- C6orf62 (chromosome 6 open reading frame 62)
- NR4A2 (nuclear receptor subfamily 4 group A member 2)
- KBTBD2 (kelch repeat and BTB domain containing 2)
- ATP2A3 (ATPase sarcoplasmic/endoplasmic reticulum Ca2+ transporting 3)
- LMX1B (LIM homeobox transcription factor 1 beta)
- HBB (hemoglobin subunit beta)
- ZZEF1 (zinc finger ZZ-type and EF-hand domain containing 1)
- PPFIBP2 (PPFIB scaffold protein 2)
- PPIA (peptidylprolyl isomerase A)
- ARHGEF6 (Rac/Cdc42 guanine nucleotide exchange factor 6)
- LOX (lysyl oxidase)
- ARHGAP22 (Rho GTPase activating protein 22)
- NOX4 (NADPH oxidase 4)
- PLIN3 (perilipin 3)
- HAVCR1 (hepatitis A virus cellular receptor 1)
- IFNA16 (interferon alpha 16)
- ELK4 (ETS transcription factor ELK4)
- RGS2 (regulator of G protein signaling 2)
- PRC1 (protein regulator of cytokinesis 1)
- BTN2A2 (butyrophilin subfamily 2 member A2)
- CCND2 (cyclin D2)
- KAT8 (lysine acetyltransferase 8)
- GYG2 (glycogenin 2)
- NPAS1 (neuronal PAS domain protein 1)
- ADCK2 (aarF domain containing kinase 2)
- MRPL24 (mitochondrial ribosomal protein L24)
- COCH (cochlin)
- ATP6V0A2 (ATPase H+ transporting V0 subunit a2)
- NUCB1 (nucleobindin 1)
- R3HDM1 (R3H domain containing 1)
- IGHM (immunoglobulin heavy constant mu)
- KRT5 (keratin 5)
- ITCH (itchy E3 ubiquitin protein ligase)
- ITGA2B (integrin subunit alpha 2b)
- ARHGAP19 (Rho GTPase activating protein 19)
- EPB41L1 (erythrocyte membrane protein band 4.1 like 1)
- CALU (calumenin)
- MYO1F (myosin IF)
- HUNK (hormonally up-regulated Neu-associated kinase)
- HMMR (hyaluronan mediated motility receptor)
- CCNC (cyclin C)
- UGCG (UDP-glucose ceramide glucosyltransferase)
- DTNA (dystrobrevin alpha)
- KLHL26 (kelch like family member 26)
- ANAPC5 (anaphase promoting complex subunit 5)
- COX7C (cytochrome c oxidase subunit 7C)

Down-regulated or lower (114):
BSPRY PFKL CORO1A ZWINT MISP ERG ARHGAP33 DHX9 SCARB1 FUBP1 AURKA SLC25A14 HAUS4 CEP43 AMZ2 EXOC7 DNAJC1 CEACAM5 ADH5 ZNF821 AP3S2 ATF6 EXOSC2 TBP SKIC2
RASGRF1 CYLD SMC1A ABCA2 COL2A1 CENPC CDHR1 FOXG1 CLDN18 EVA1B ACO2 FGFR2 ZNF83 ZMYM2 ADAMTS2 HOOK1 RAB21 SORBS3 PARP1 EPRS1 ZSCAN5A KCNH6 C1GALT1 COL11A2 ESRRA
BRCA2 ADD1 C8A IGFBP1 HEG1 CARTPT HSPH1 SCP2 DCC ATXN7L1 MAB21L4 CDV3 PRCP SH3BP5 EEF1D APOE DYNC2LI1 ZNF586 BCR CFAP410 HAND2 MSH6 CHMP6 BAD CADM4
ABCA6 GYS1 PSMD2 TASOR2 SMARCD2 EIF4E2 CREB1 GPR65 AMDHD2 H4C4 HFE GRB10 FIS1 CNOT4 KIF5C CD33 ICAM3 SGCB ADAM28 MPC1 ZNF862 HBB LRP10 BTNL2 BMP7
C11orf71 EML3 CCL5 CEACAM8 NOL3 LDAH USP14 PTK2B IGHM FAM53C SYNGR3 APOC4 ALDH4A1 IARS2
